# BRD-K70648728

Organism: Homo sapiens
Source: Harmonizome dataset LINCS L1000 CMAP Chemical Perturbation Consensus Signatures
Set type: small molecule perturbation
Association: gene-small molecule associations by differential expression of gene following small molecule perturbation
Measurement: gene expression by L1000 assay

Increased expression (60):
PFKL, LDB1, THEMIS2, VDAC1, VEGFB, GNAI1, EDEM1, FIS1, ANXA3, UBE2E1, PLD3, CHMP4A, BEGAIN, TSC22D4, CDC42, HTATIP2, CPM, MYL6B, DAP, C5AR1, GLYR1, NPEPL1, DNAJC4, TPPP, LSM14B,
KLF13, TACC1, ENOSF1, NFKBIL1, TREM1, CDKN1B, CACNA1H, RAB40B, MCCC1, ARHGAP33, PTCH1, C14orf132, ZSCAN18, ARL8B, SAP18, FHL1, CD177, PSKH1, TBX4, KCNMB3, CIC, CD320, RGS14, CSRP1, RFPL2,
PPP1R9A, CASZ1, CITED2, C8orf33, DKK3, CORO7, ESRP2, BMP2, KCNH2, ENO2

Decreased expression (130):
- CNDP2 (carnosine dipeptidase 2)
- MAP4K4 (mitogen-activated protein kinase kinase kinase kinase 4)
- NR2F6 (nuclear receptor subfamily 2 group F member 6)
- RTEL1 (regulator of telomere elongation helicase 1)
- PLK1 (polo like kinase 1)
- ZBTB33 (zinc finger and BTB domain containing 33)
- TRMT44 (tRNA methyltransferase 44 homolog)
- SLC28A3 (solute carrier family 28 member 3)
- H2BC15 (H2B clustered histone 15)
- ZNF80 (zinc finger protein 80)
- OR2W1 (olfactory receptor family 2 subfamily W member 1)
- DARS2 (aspartyl-tRNA synthetase 2, mitochondrial)
- BMP15 (bone morphogenetic protein 15)
- SPICE1 (spindle and centriole associated protein 1)
- MSH4 (mutS homolog 4)
- VHL (von Hippel-Lindau tumor suppressor)
- DGKE (diacylglycerol kinase epsilon)
- DOCK5 (dedicator of cytokinesis 5)
- RACK1 (receptor for activated C kinase 1)
- UBA52 (ubiquitin A-52 residue ribosomal protein fusion product 1)
- AP4E1 (adaptor related protein complex 4 subunit epsilon 1)
- SLC5A12 (solute carrier family 5 member 12)
- TXLNG (taxilin gamma)
- SNX29P2 (sorting nexin 29 pseudogene 2)
- ZNF471 (zinc finger protein 471)
- KPNA5 (karyopherin subunit alpha 5)
- PCDHA6 (protocadherin alpha 6)
- NOX3 (NADPH oxidase 3)
- PAPOLB (poly(A) polymerase beta)
- PCYT1A (phosphate cytidylyltransferase 1A, choline)
- ABCD2 (ATP binding cassette subfamily D member 2)
- CNGA3 (cyclic nucleotide gated channel subunit alpha 3)
- CISD1 (CDGSH iron sulfur domain 1)
- TAS2R10 (taste 2 receptor member 10)
- HOXA1 (homeobox A1)
- TRPM1 (transient receptor potential cation channel subfamily M member 1)
- METTL17 (methyltransferase like 17)
- EDEM3 (ER degradation enhancing alpha-mannosidase like protein 3)
- RBMY2FP (RNA binding motif protein Y-linked family 2 member F, pseudogene)
- ZBTB6 (zinc finger and BTB domain containing 6)
- SLC29A3 (solute carrier family 29 member 3)
- QSER1 (glutamine and serine rich 1)
- TRPC5 (transient receptor potential cation channel subfamily C member 5)
- OCM2 (oncomodulin 2)
- ITGAV (integrin subunit alpha V)
- IPO8 (importin 8)
- A1CF (APOBEC1 complementation factor)
- DHRS7B (dehydrogenase/reductase 7B)
- CSNK1G2 (casein kinase 1 gamma 2)
- PLEKHJ1 (pleckstrin homology domain containing J1)
- GARNL3 (GTPase activating Rap/RanGAP domain like 3)
- SRD5A3 (steroid 5 alpha-reductase 3)
- ADGB (androglobin)
- SLC35G2 (solute carrier family 35 member G2)
- ITGB6 (integrin subunit beta 6)
- RNF32 (ring finger protein 32)
- RAB9BP1 (RAB9B, member RAS oncogene family pseudogene 1)
- IKBKE (inhibitor of nuclear factor kappa B kinase subunit epsilon)
- FAM13C (family with sequence similarity 13 member C)
- ELP4 (elongator acetyltransferase complex subunit 4)
- SSUH2 (ssu-2 homolog)
- GATAD2A (GATA zinc finger domain containing 2A)
- TNNI3K (TNNI3 interacting kinase)
- ZNF780B (zinc finger protein 780B)
- HAMP (hepcidin antimicrobial peptide)
- ZNF674 (zinc finger protein 674)
- CNR2 (cannabinoid receptor 2)
- PIGN (phosphatidylinositol glycan anchor biosynthesis class N)
- MINAR1 (membrane integral NOTCH2 associated receptor 1)
- LAPTM4A (lysosomal protein transmembrane 4 alpha)
- PREP (prolyl endopeptidase)
- SLC10A2 (solute carrier family 10 member 2)
- PLAAT4 (phospholipase A and acyltransferase 4)
- PDC (phosducin)
- RPL12 (ribosomal protein L12)
- SOX1 (SRY-box transcription factor 1)
- OPRPN (opiorphin prepropeptide)
- GALNT8 (polypeptide N-acetylgalactosaminyltransferase 8)
- SEPTIN7 (septin 7)
- PRKD3 (protein kinase D3)
- CNGB1 (cyclic nucleotide gated channel subunit beta 1)
- CX3CR1 (C-X3-C motif chemokine receptor 1)
- RPS5 (ribosomal protein S5)
- SENP7 (SUMO specific peptidase 7)
- POU1F1 (POU class 1 homeobox 1)
- MTRF1L (mitochondrial translation release factor 1 like)
- NARS1 (asparaginyl-tRNA synthetase 1)
- HAO2 (hydroxyacid oxidase 2)
- SLC27A3 (solute carrier family 27 member 3)
- ZNF236 (zinc finger protein 236)
- ADRA1B (adrenoceptor alpha 1B)
- GRM7 (glutamate metabotropic receptor 7)
- SLC5A6 (solute carrier family 5 member 6)
- ADAMTS20 (ADAM metallopeptidase with thrombospondin type 1 motif 20)
- TAAR3P (trace amine associated receptor 3, pseudogene)
- C3 (complement C3)
- CTAG2 (cancer/testis antigen 2)
- MYO16 (myosin XVI)
- TSPO (translocator protein)
- SCAND1 (SCAN domain containing 1)
- PCGF3 (polycomb group ring finger 3)
- IL19 (interleukin 19)
- MROH9 (maestro heat like repeat family member 9)
- SLC13A1 (solute carrier family 13 member 1)
- XYLB (xylulokinase)
- POU3F4 (POU class 3 homeobox 4)
- AGT (angiotensinogen)
- FCRL2 (Fc receptor like 2)
- STRN (striatin)
- DHX32 (DEAH-box helicase 32 (putative))
- HEXA-AS1 (HEXA antisense RNA 1)
- PRRC2C (proline rich coiled-coil 2C)
- CFAP46 (cilia and flagella associated protein 46)
- PDE6C (phosphodiesterase 6C)
- GPR68 (G protein-coupled receptor 68)
- MLNR (motilin receptor)
- ZNF675 (zinc finger protein 675)
- DYNC1I2 (dynein cytoplasmic 1 intermediate chain 2)
- ATP11A (ATPase phospholipid transporting 11A)
- PGBD5 (piggyBac transposable element derived 5)
- DHFRP3 (dihydrofolate reductase pseudogene 3)
- SP4 (Sp4 transcription factor)
- SYCE1L (synaptonemal complex central element protein 1 like)
- SLC12A1 (solute carrier family 12 member 1)
- ABCA11P (ATP binding cassette subfamily A member 11, pseudogene)
- GUCY1B2 (guanylate cyclase 1 soluble subunit beta 2 (pseudogene))
- CYSLTR2 (cysteinyl leukotriene receptor 2)
- RAVER2 (ribonucleoprotein, PTB binding 2)
- IMPG1 (interphotoreceptor matrix proteoglycan 1)
- LMAN1 (lectin, mannose binding 1)
